LCK knockdown 96h HA1E
Homo sapiens, Enrichr library L1000 Kinase and GPCR Perturbations

Set type: genes differentially expressed after knockdown, knockout, mutation or overexpression of the named gene
Resource: https://clue.io/

Up-regulated or higher (300):
ANOS1, IGSF9B, SLC25A17, FOXB1, FGF7, SIX5, TCL6, LY9, FETUB, CFAP410, HTR1A, MZF1, BCL2, AFDN, UNC45A, PFN1, TSGA10, ADCYAP1R1, DLGAP2, PRKAB2, GSTM2, TULP1, FANCL, DENND6B, KLHL12,
ADPRH, TRIM29, DBF4B, ZNF224, CDH15, TMEM212, NR6A1, L2HGDH, IFNA6, MAPK8, FBXW10B, CEP41, PLA2G2E, ALPP, TSR3, ACADM, IGH, AVPR1A, CACNA1G, NPY6RP, BFSP2, CYP2R1, ZNF614, APC2, NMI,
CEBPA, RAB14, POFUT2, MAPK11, PFKFB2, IQGAP1, PCNX2, BTN2A3P, SEMA7A, DLX6, NCDN, ELOA2, OTOF, HSD3B2, GINS2, TM2D1, EFCAB6, ADARB1, SCN10A, DDR1-DT, SEMA6D, FABP1, RYR3, GAL3ST4, PKNOX1,
ACP1, SLC35A2, HES2, JRKL, ZNF124, IZUMO4, YES1, ODZ3, FLJ13224, CSTA, ASIP, HGC6.3, MTMR8, TONSL, PPARG, IGHA1, IRGQ, LMX1B, HLCS, QTGAL, KIF25, EIF4A2, LOC100130741, IST1, FFAR3,
TBX1, CRYGA, CHAD, TM2D3, CCL7, ROM1, VPS45, FSTL4, QPCTL, RBM12, PCDHGB6, PDLIM1, VAV3, GPR50, CNGB1, LDLRAD4, PAPOLG, HEATR3, CTNND2, TCTN3, TRMT11, CIDEC, S1PR2, ZNF235, LFNG,
HOXB3, SESN1, CEP72, COQ8B, CD1E, WNT2B, MECP2, MSRA, LARP7, EGR4, ZNF222, MTTP, RCE1, RFC3, ZBTB7A, YTHDC2, DCAKD, DHRS12, TDRD1, ITGB3BP, MSH3, ZBTB40, RRN3P1, MFAP1, LCMT2,
LONRF3, LBP, ABO, TRPV5, ZNF518A, BLK, EPHX2, EFR3B, SRGAP3, GET1, PROS1, FMNL1, ZNF345, ZBTB14, PSD, AGRP, NPHP4, ASCL3, KLF17P1, GTPBP1, L3MBTL1, ZCWPW1, SMAD9, ENTPD7, FNDC11,
NEUROG3, HSPE1, DOP1A, HLA-DRB4, AKR1D1, LINC00574, DNAJC10, XPO7, ATP5PD, PDX1, TRBC2, GSTZ1, APOH, EMC2, INVS, MAL, NTN3, TNXB, PHIP, WWOX, CNGA1, GLP2R, TEX28, PUS3, RAB28,
SNAP23, RBM17, TUT4, TMSB10, TAS2R14, TRAF4, PHLDB1, LOC100507619, EFNA2, TCF12, CA11, SEC31B, MIP, LOC100093698, NKX2-5, EBLN2, TAS2R10, JPH3, ZNF112, H6PD, CDK13, RAX, GFOD3P, LOC730227, PRUNE1,
SLC66A3, SOX15, BIN2, RPL18, CBR4, NAB1, LRRC37A4P, LINC01711, MC1R, EGR1, SENP6, YIF1B, KCNC3, MAP2K7, ID2B, KCNIP1, KCNQ4, LIAS, LIN37, ANP32CP, ZFP64, N4BP2L2-IT2, SIK2, FNDC8, CSNK1E,
PCNX4, OASL, TNKS, TRIP11, MBTPS1, AKAP5, FOXL1, RAP1GAP, KRT19P2, VPS53, APRT, DTX4, CASS4, ZNF76, RPS28, ZNF571, SLC37A1, CCDC30, SMIM8, MRGBP, RNFT1, RFXAP, ADCK2, S100A4, TMC6,
CLSPN, LOC100130331, CYRIB, EXOSC4, THRA, DTNB, LPAL2, OR12D2, AAMP, ATP1B4, DAGLA, CD84, OSGIN1, CREBZF, H2BC17, FAM110B, NR5A1, SH3BP1, KIF26B, NFATC1, WDTC1, MEOX2, MAGEF1, CROCC, IRF2BP1

Down-regulated or lower (300):
ACHE, ACSBG2, ADGRE3, ADRA1D, AKAP7, AMBRA1, APBA1, AQP6, ARNT2, ATP2B3, ATP6V1G2, AVP, AZGP1P1, BCKDK, BLTP3B, BRD7P3, BRME1, BSCL2, BTBD2, C12orf43, CABP5, CACNA1B, CACNA1I, CACNB1, CACTIN,
CAMTA1, CAPN10, CAPNS1, CATSPERG, CBLB, CCN1, CCN2, CCT8L2, CDC42BPB, CDCA3, CDK16, CDKAL1, CDKN2A-AS1, CDSN, CELA2B, CELA3A, CENPO, CEP97, CHFR, CHTOP, CKAP4, CLCN1, CLDN9, CLEC4E, CLIC4,
CLN3, CLPS, CLTA, CNBP, CNNM1, CNTNAP3B, COLQ, COX7A2L, CPLX2, CREBBP, CRYGC, CSTF2, CTDSPL, CTPS2, CTRC, CTRL, DCTN5, DEF6, DENND2D, DHCR7, DNAJB5, DOK3, DOP1B, DRICH1, DUSP3,
DYNC1LI1, EIF1, ELAVL2, EMC9, EMILIN2, EPPIN, EXOC3, EXOG, FAM120A, FARSA, FASTK, FBXO21, FGF3, FGF5, FGF6, FKBPL, FOXC2, FOXE3, FOXL2, FOXM1, FOXN1, FRAS1, FSHR, FUT5, FZR1,
GABARAP, GJA5, GJA9, GLB1, GLP1R, GNAQ, GPATCH3, GPR176, GUCA1B, GUCY2D, GULP1, HABP4, HACD3, HADHA, HAL, HCFC2, HIF1AN, HR44, HRH3, HSPA12A, HTR1D, HTR6, IAPP, IDI2-AS1, IFT38,
IL12RB1, IL1RAPL2, INS, ITGAE, KCNC4, KCNE1, KCNJ9, KIAA0513, KIF24, KLHL18, KLHL22, KLRG1, KRT23, KRT35, KRT37, LCMT1, LCP2, LHB, LOC100287387, LOC100287590, LRRC20, MAP2K5, MBNL1, MBTPS2, MED25,
MEIS2, MEST, MMS19, MTMR3, MUS81, MYEF2, MYG1, NAPG, NCKIPSD, NCLN, NCS1, NLRP1, NPAT, NPLOC4, NPR2, NPVF, NRG1, NRL, NTSR1, NUCB2, NUP155, NXPH3, NYX, OBP2A, OCLM,
OCM2, OR2B2, OR7A17, OTUB2, OTUD7B, PADI4, PAK1, PARD6B, PDE1C, PDPK1, PDZRN4, PIGO, PLEKHA8P1, PLK4, PNLIP, POLL, POPDC2, POU6F1, PPEF1, PPIL2, PPM1B, PPP1R12A, PPP2R5C, PPP3CB, PPY,
PRKAB1, PRKCSH, PRLH, PRSS1, PRY, PSG2, PSG4, PSG7, PSMB5, PTPN21, PWP1, PXDN, PYCR3, PYGO1, RAB22A, RAB2A, RAF1, RAI1, RBM23, RBMS2, RIPOR2, RIT2, RND3, RPGRIP1, SCIN,
SCMH1, SDK2, SGCA, SIGLEC6, SLC17A6, SLC18A1, SLC25A22, SLC25A31, SLC25A6, SLC35A1, SLC35D2, SLC41A3, SLITRK2, SMG7-AS1, SNAPC3, SNX17, SOX14, SPAM1, SPTB, SPTLC2, STUB1, SUPT5H, SYDE1, SYPL1, TAAR5,
TAB1, TACR3, TAF13, TAF6, TAGLN, TBR1, TFIP11, THNSL2, THOC5, THTPA, TIMM23, TLR8, TMEM222, TNFRSF12A, TNP2, TOP3A, TPM1, TREX2, TRIM31, TRMT9B, TRPM1, TSPAN2, TTC17, TTLL4, TUBA3C,
TXNRD2, UBE2O, UBR4, UQCRFS1, URB1, VAC14, VARS1, VCPIP1, VIM, VPS39, WASHC4, XPO4, XPOT, YBX3, ZBP1, ZBTB1, ZDHHC3, ZIC4, ZNF174, ZNF197, ZNF205-AS1, ZNF219, ZNF358, ZNF692, ZNF839
